Gene list: Methylthiouracil_NCI-H1792
Species: Homo sapiens
Database: Harmonizome dataset Tahoe Therapeutics Tahoe 100M Perturbation Atlas
Description: Methylthiouracil perturbation in NCI-H1792 cell line (Tahoe Therapeutics)
Set type: drug perturbation
Association: gene-drug perturbation associations by differential expression of gene following drug perturbation
Measurement: gene expression by RNA-seq

Increased expression (100):
FNDC3B, GRB10, IGFBP3, TRIO, KDM2A, NAMPT, UBR5, P4HB, GOLGA4, ATP13A3, SOD2, RICTOR, PDE4D, HIVEP2, ZEB2, PCBP2, COPA, SMAD3, RBM39, HELZ, KMT2C, VMP1, NBAS, UBA6, FAM13A,
ITCH, SIK3, DOCK5, VEGFA, USP34, RUNX2, NR3C1, NEDD4L, NGLY1, MEF2A, PICALM, HERC4, SRP54, FNIP1, STRN3, OSMR, COG5, SEC23A, FTH1, PRELID2, SRGAP1, UBR4, ABCA1, SPAG9, FHIP1A,
HNRNPC, NHS, KYNU, MYH9, BHLHE40, YME1L1, PSD3, RAB8B, DST, MON2, AKAP13, CD109, HUWE1, CD55, CSGALNACT1, ARIH1, SETD5, LOX, GPC6, MYO1B, WAC, RUNX1, PTPN12, KANSL1, PIAS2,
SEC31A, DSCAM, DYNC1H1, ETV6, ELL2, YEATS2, SBF2, PIK3C2A, ZNF292, GPRC5A, CHD1, SUCO, EEF1A1, TGM2, VEGFC, ZFAND3, MYC, ABL2, SEC24A, ADD3, HDAC9, IL1R1, TP53BP1, PDLIM5, ANKRD36

Decreased expression (100):
GAPDH, VIM, TMSB10, MT2A, FTL, RPLP1, RPL35A, PTMA, CXCL8, RPS19, TPT1, RPS6, RPL31, RPLP2, RPS29, IER3, HSP90B1, EIF1, RPS24, RPL34, RPS8, RPL23, RPL32, HSPA5, RPL37A,
RPS21, STC1, COXFA4L3, RPL36, TFPI2, TIMP1, S100A10, RPS13, HLA-B, RPL12, RPS12, NAP1L1, IFI6, RPL11, RPL19, RPS11, RPL38, RPS16, SERPINE1, RPL37, ENO1, RPS23, RPS3, RPL28, RPS25,
S100A6, RPLP0, MARCKS, RPL17-C18orf32, RPL9, IFITM3, B2M, RPL5, RPS27, HMGA1, PKM, RPS5, RPS17, NDRG1, PITPNC1, TM4SF1, VDAC1, ANGPTL4, SLC38A1, RPL7A, RPL30, CDH13, ITGA2, SEC61G, S100A9,
BTG1, RPL26, IFIH1, RACK1, RPL15, RPL13A, PNRC1, LGALS1, SCD, ATP5MC2, HSP90AA1, WSB1, RPS20, RPS10, EGR1, TMSB4X, COX4I1, RPL27A, GNAS, HLA-A, RPS27A, ACTG1, LOC102724023, LDHA, RPS15
